Organism: Homo sapiens
Source: Enrichr library LINCS L1000 Chem Pert
Set type: genes differentially expressed after treatment with a drug or compound
Resource: https://clue.io/

Up-regulated or higher (161):
PIP4K2C, EXOSC9, CPA2, FLT1, GYPA, UGT8, ARG2, GAPDH, ERAL1, RNF167, NPBWR2, PLS1, MAGOHB, HEMK1, FGFR3, DBP, STIMATE, ATP6V1E1, FBXL12, NRXN2, ARHGAP19, PRY, PLP1, C5, MOCS2,
BABAM2, CD300A, ENTREP3, DKFZP434A062, PAX4, ZZEF1, ATN1, SLC5A6, ARHGAP22, BRAP, ANP32A, SNCA, RAP1GAP, ANXA4, CCNB2, AP3S2, JMJD7, TCP11L1, GTF2H3, DNAH3, NOSIP, CHRNA9, CEP76, BTBD3, CCDC144A,
COL4A1, BBX, BIRC2, GADD45B, CCDC81, TRIM13, BTD, RNASET2, ADCY2, DDB2, GRN, DEFB1, CST6, DNASE2, NRP2, CDC25B, UTP25, ATXN3, GPATCH1, HDGFL3, RRN3, IL27RA, GRIK1, AKT1, HNRNPA3,
BMAL1, ZNRF4, GGA1, APOE, CCKBR, C11orf71, CORIN, HGD, CILP, ZNF93, ZPBP, ITGA8, PPFIBP2, CD44, NUP93, CSTA, DYNC2LI1, CYP2W1, PPP1R26, DHTKD1, MPIG6B, CAMTA1, PTK2B, C2CD5, CCL25,
CROCC, ACVR1, ZP2, EPS8, TANK, ALPK1, ACBD3, ZRSR2, ITGA4, RHOV, NKAPD1, PLCE1, ZNF84, CEP72, RFX5, GABBR2, DCAF11, FLNA, COLQ, CDC5L, ZNHIT1, UBE2C, NOS3, ADH5, ADSL,
ZSCAN16, ANO10, DBH, KLHL20, APC, COLGALT2, PPARG, APC2, HS3ST3A1, PMP22, PSMB8, TLCD3A, POLR1HASP, ASMTL, CPD, IFT122, ASPH, CH25H, GHR, FLJ42627, FOXG1, EIF3M, RNH1, PRCP, C19orf53,
ZC3H7B, ZYX, PKP3, CEP170, CDC42EP1, STAMBP, ZNF839, JUN, ZSCAN12, AP3D1, KIF5C

Down-regulated or lower (69):
ABCE1, ABHD2, AGPAT3, AGPAT4, AHNAK, ANKRD12, ANKRD36BP2, ANO2, APMAP, ARHGAP25, ARID3B, ATP5MJ, BATF, C6orf62, CACNA1I, CCDC33, CCDC40, CD164, CD81, CDC14B, CENPC, CLDN18, CLN3, CREB3L1, CTRB2,
DAXX, DCP1A, DCPS, DEGS1, DSG2, EED, EGFR, EID1, EML3, ENPP1, EP300, ETF1, FERMT2, FUBP1, GTF2E2, HFE, HLA-DRA, HSPA13, IL16, ITGB5, KCND3, KCNK7, KIF14, LPGAT1, MELK,
MYL9, NPR2, NPR3, NR4A2, OXCT1, PLEKHH3, PTPRF, RASA1, RASGRF1, SEC61A2, SLC25A16, STAT5B, TFDP1, TMEM230, XBP1, ZNF329, ZNF586, ZNF821, ZXDC

Gene list: CPC012 A549 6H-BRD-K08307026-10.0
